Raltitrexed_SNU-1
Homo sapiens, Harmonizome dataset Tahoe Therapeutics Tahoe 100M Perturbation Atlas

Raltitrexed perturbation in SNU-1 cell line (Tahoe Therapeutics)

Set type: drug perturbation
Association: gene-drug perturbation associations by differential expression of gene following drug perturbation
Measurement: gene expression by RNA-seq

Increased expression (100):
- EEF1A1 (eukaryotic translation elongation factor 1 alpha 1)
- HSPA8 (heat shock protein family A (Hsp70) member 8)
- EZR (ezrin)
- TMSB4X (thymosin beta 4 X-linked)
- ITGB1 (integrin subunit beta 1)
- MINDY2 (MINDY lysine 48 deubiquitinase 2)
- ERO1A (endoplasmic reticulum oxidoreductase 1 alpha)
- SRRM2 (serine/arginine repetitive matrix 2)
- PPP2R2A (protein phosphatase 2 regulatory subunit Balpha)
- BNIP3 (BCL2 interacting protein 3)
- SSBP2 (single stranded DNA binding protein 2)
- ZNF292 (zinc finger protein 292)
- TXNRD1 (thioredoxin reductase 1)
- RNF145 (ring finger protein 145)
- CRIM1 (cysteine rich transmembrane BMP regulator 1)
- HSPA9 (heat shock protein family A (Hsp70) member 9)
- PGK1 (phosphoglycerate kinase 1)
- LOC112694756 (uncharaterized LOC112694756)
- RPL4 (ribosomal protein L4)
- PPP1R15A (protein phosphatase 1 regulatory subunit 15A)
- PPP3CA (protein phosphatase 3 catalytic subunit alpha)
- ZNF608 (zinc finger protein 608)
- CNOT6L (CCR4-NOT transcription complex subunit 6 like)
- WAC (WW domain containing adaptor with coiled-coil)
- USP3 (ubiquitin specific peptidase 3)
- QKI (QKI, KH domain containing RNA binding)
- GOLGA4 (golgin A4)
- ADAM9 (ADAM metallopeptidase domain 9)
- RTN4 (reticulon 4)
- PLK2 (polo like kinase 2)
- FAM13A (family with sequence similarity 13 member A)
- CRY1 (cryptochrome circadian regulator 1)
- HDAC9 (histone deacetylase 9)
- DYRK1A (dual specificity tyrosine phosphorylation regulated kinase 1A)
- TM4SF1 (transmembrane 4 L six family member 1)
- RUSC2 (RUN and SH3 domain containing 2)
- NUP58 (nucleoporin 58)
- CSF1 (colony stimulating factor 1)
- RLF (RLF zinc finger)
- TRERF1 (transcriptional regulating factor 1)
- APP (amyloid beta precursor protein)
- HNRNPA1 (heterogeneous nuclear ribonucleoprotein A1)
- MATR3 (matrin 3)
- KDM3A (lysine demethylase 3A)
- SPATS2L (spermatogenesis associated serine rich 2 like)
- NAMPT (nicotinamide phosphoribosyltransferase)
- BTAF1 (B-TFIID TATA-box binding protein associated factor 1)
- PRPF38B (pre-mRNA processing factor 38B)
- ANXA1 (annexin A1)
- EIF4B (eukaryotic translation initiation factor 4B)
- EML4 (EMAP like 4)
- PDGFC (platelet derived growth factor C)
- VMP1 (vacuole membrane protein 1)
- EIF4A2 (eukaryotic translation initiation factor 4A2)
- ZBTB38 (zinc finger and BTB domain containing 38)
- STX18 (syntaxin 18)
- ZFAND3 (zinc finger AN1-type containing 3)
- B2M (beta-2-microglobulin)
- ACTG1 (actin gamma 1)
- CCSER2 (coiled-coil serine rich protein 2)
- TXNIP (thioredoxin interacting protein)
- CDC73 (cell division cycle 73)
- SPRY2 (sprouty RTK signaling antagonist 2)
- CASC3 (CASC3 exon junction complex subunit)
- TFG (trafficking from ER to golgi regulator)
- ARID2 (AT-rich interaction domain 2)
- CCNL1 (cyclin L1)
- PTK2 (protein tyrosine kinase 2)
- JUN (Jun proto-oncogene, AP-1 transcription factor subunit)
- CYTH3 (cytohesin 3)
- SPRED2 (sprouty related EVH1 domain containing 2)
- EIF3H (eukaryotic translation initiation factor 3 subunit H)
- DHFR (dihydrofolate reductase)
- MYCBP2 (MYC binding protein 2)
- ZEB1 (zinc finger E-box binding homeobox 1)
- SPTAN1 (spectrin alpha, non-erythrocytic 1)
- EEF2 (eukaryotic translation elongation factor 2)
- BRD4 (bromodomain containing 4)
- CORO1C (coronin 1C)
- PPME1 (protein phosphatase methylesterase 1)
- SUPT6H (SPT6 homolog, histone chaperone and transcription elongation factor)
- GATA6 (GATA binding protein 6)
- ZNF655 (zinc finger protein 655)
- RB1CC1 (RB1 inducible coiled-coil 1)
- ELOVL5 (ELOVL fatty acid elongase 5)
- ARID1A (AT-rich interaction domain 1A)
- KPNA4 (karyopherin subunit alpha 4)
- AMOTL2 (angiomotin like 2)
- MAFF (MAF bZIP transcription factor F)
- PPP2R5E (protein phosphatase 2 regulatory subunit B'epsilon)
- RHOA (ras homolog family member A)
- EIF3A (eukaryotic translation initiation factor 3 subunit A)
- WDR43 (WD repeat domain 43)
- NOP58 (NOP58 ribonucleoprotein)
- NFKB1 (nuclear factor kappa B subunit 1)
- HNRNPU (heterogeneous nuclear ribonucleoprotein U)
- TRIM44 (TRIM family member 44)
- DIAPH1 (diaphanous related formin 1)
- SCAF4 (SR-related CTD associated factor 4)
- POU2F1 (POU class 2 homeobox 1)

Decreased expression (100):
- PTMA (prothymosin alpha)
- CPED1 (cadherin like and PC-esterase domain containing 1)
- RBMS3 (RNA binding motif single stranded interacting protein 3)
- B3GALT1 (beta-1,3-galactosyltransferase 1)
- GAPDH (glyceraldehyde-3-phosphate dehydrogenase)
- HSP90B1 (heat shock protein 90 beta family member 1)
- FOXP1 (forkhead box P1)
- PDE4B (phosphodiesterase 4B)
- CACNB4 (calcium voltage-gated channel auxiliary subunit beta 4)
- INPP4B (inositol polyphosphate-4-phosphatase type II B)
- NBEA (neurobeachin)
- SLC38A2 (solute carrier family 38 member 2)
- RPL35A (ribosomal protein L35a)
- RPL31 (ribosomal protein L31)
- EFNA5 (ephrin A5)
- EGFR (epidermal growth factor receptor)
- FNDC3B (fibronectin type III domain containing 3B)
- RPS19 (ribosomal protein S19)
- INTS6 (integrator complex subunit 6)
- TPT1 (tumor protein, translationally-controlled 1)
- SMC4 (structural maintenance of chromosomes 4)
- ZMYND8 (zinc finger MYND-type containing 8)
- RPLP2 (ribosomal protein lateral stalk subunit P2)
- HSPA5 (heat shock protein family A (Hsp70) member 5)
- CALM2 (calmodulin 2)
- RFC3 (replication factor C subunit 3)
- DLG1 (discs large MAGUK scaffold protein 1)
- SEMA3A (semaphorin 3A)
- RPL37A (ribosomal protein L37a)
- RPS23 (ribosomal protein S23)
- NPAS2 (neuronal PAS domain protein 2)
- RPS24 (ribosomal protein S24)
- GBE1 (1,4-alpha-glucan branching enzyme 1)
- RPL9 (ribosomal protein L9)
- RPL34 (ribosomal protein L34)
- RPS3 (ribosomal protein S3)
- PPM1L (protein phosphatase, Mg2+/Mn2+ dependent 1L)
- CENPF (centromere protein F)
- ZCCHC7 (zinc finger CCHC-type containing 7)
- GLI3 (GLI family zinc finger 3)
- TOP2A (DNA topoisomerase II alpha)
- RPLP1 (ribosomal protein lateral stalk subunit P1)
- RPS25 (ribosomal protein S25)
- BMP10 (bone morphogenetic protein 10)
- HSP90AA1 (heat shock protein 90 alpha family class A member 1)
- NFE2L2 (NFE2 like bZIP transcription factor 2)
- MBNL1 (muscleblind like splicing regulator 1)
- SLC1A3 (solute carrier family 1 member 3)
- RPS13 (ribosomal protein S13)
- CANX (calnexin)
- PDE7B (phosphodiesterase 7B)
- RPS21 (ribosomal protein S21)
- YWHAB (tyrosine 3-monooxygenase/tryptophan 5-monooxygenase activation protein beta)
- NUCKS1 (nuclear casein kinase and cyclin dependent kinase substrate 1)
- NFAT5 (nuclear factor of activated T cells 5)
- NEBL (nebulette)
- RPS11 (ribosomal protein S11)
- IFI16 (interferon gamma inducible protein 16)
- CENPE (centromere protein E)
- NAP1L1 (nucleosome assembly protein 1 like 1)
- PATJ (PATJ crumbs cell polarity complex component)
- NFIA (nuclear factor I A)
- DIAPH3 (diaphanous related formin 3)
- RPL23 (ribosomal protein L23)
- MTHFD1L (methylenetetrahydrofolate dehydrogenase (NADP+ dependent) 1 like)
- N4BP2L2 (NEDD4 binding protein 2 like 2)
- ARMH4 (armadillo like helical domain containing 4)
- CYB5B (cytochrome b5 type B)
- S100A10 (S100 calcium binding protein A10)
- RPS12 (ribosomal protein S12)
- RPL36A (ribosomal protein L36a)
- AGAP1 (ArfGAP with GTPase domain, ankyrin repeat and PH domain 1)
- RPS27A (ribosomal protein S27a)
- PHLDA1 (pleckstrin homology like domain family A member 1)
- AEBP2 (AE binding protein 2)
- HNRNPH1 (heterogeneous nuclear ribonucleoprotein H1)
- CALR (calreticulin)
- MYL12B (myosin light chain 12B)
- ASCC3 (activating signal cointegrator 1 complex subunit 3)
- PHF14 (PHD finger protein 14)
- UQCRB (ubiquinol-cytochrome c reductase binding protein)
- SRSF11 (serine and arginine rich splicing factor 11)
- RPS29 (ribosomal protein S29)
- PCNX4 (pecanex 4)
- HERPUD1 (homocysteine inducible ER protein with ubiquitin like domain 1)
- EHBP1 (EH domain binding protein 1)
- RPL30 (ribosomal protein L30)
- ATP2A2 (ATPase sarcoplasmic/endoplasmic reticulum Ca2+ transporting 2)
- SEPTIN9 (septin 9)
- TAS2R14 (taste 2 receptor member 14)
- ATXN2 (ataxin 2)
- SOX6 (SRY-box transcription factor 6)
- DPYD (dihydropyrimidine dehydrogenase)
- HIBCH (3-hydroxyisobutyryl-CoA hydrolase)
- NF1 (neurofibromin 1)
- ACBD6 (acyl-CoA binding domain containing 6)
- TNFRSF11B (TNF receptor superfamily member 11b)
- TAOK1 (TAO kinase 1)
- RPL26 (ribosomal protein L26)
- LARS1 (leucyl-tRNA synthetase 1)
